# HD Markers In Mouse BV2 Cells GSE54443

Organism: Mus musculus
Source: Enrichr library HDSigDB Mouse 2021
Set type: gene signatures collected for Huntington's disease research
Resource: https://www.hdinhd.org/

Genes (120):
- Ptpn3 (protein tyrosine phosphatase, non-receptor type 3)
- Bcl2l14 (BCL2 like 14)
- Wdr27 (WD repeat domain 27)
- Prkg2 (protein kinase, cGMP-dependent, type II)
- Plxna3 (plexin A3)
- Krtcap3 (keratinocyte associated protein 3)
- Galnt16 (polypeptide N-acetylgalactosaminyltransferase 16)
- Elfn2 (leucine rich repeat and fibronectin type III, extracellular 2)
- Sncb (synuclein, beta)
- Clec1a (C-type lectin domain family 1, member a)
- Dtx2 (deltex 2, E3 ubiquitin ligase)
- Acot6 (acyl-CoA thioesterase 6)
- Msrb3 (methionine sulfoxide reductase B3)
- Add2 (adducin 2)
- Magt1 (magnesium transporter 1)
- Hpn (hepsin)
- Mir27a (microRNA 27a)
- Zc3h12d (zinc finger CCCH type containing 12D)
- Armc10 (armadillo repeat containing 10)
- Dmxl1 (Dmx-like 1)
- Plekhs1 (pleckstrin homology domain containing S1)
- Cpn1 (carboxypeptidase N, polypeptide 1)
- Slc44a3 (solute carrier family 44, member 3)
- Fcrla (Fc receptor-like A)
- Dyrk4 (dual-specificity tyrosine phosphorylation regulated kinase 4)
- Bglap2 (bone gamma-carboxyglutamate protein 2)
- Ankrd34a (ankyrin repeat domain 34A)
- C1qtnf1 (C1q and tumor necrosis factor related protein 1)
- Dnai3 (dynein axonemal intermediate chain 3)
- Gnmt (glycine N-methyltransferase)
- Tmem25 (transmembrane protein 25)
- Ttn (titin)
- Lrtm2 (leucine-rich repeats and transmembrane domains 2)
- Efnb3 (ephrin B3)
- Ly9 (lymphocyte antigen 9)
- Plch2 (phospholipase C, eta 2)
- Ceacam19 (CEA cell adhesion molecule 19)
- Ppm1n (protein phosphatase, Mg2+/Mn2+ dependent, 1N (putative))
- Col6a5 (collagen, type VI, alpha 5)
- Cspg4 (chondroitin sulfate proteoglycan 4)
- Tnf (tumor necrosis factor)
- Slc35f1 (solute carrier family 35, member F1)
- Col2a1 (collagen, type II, alpha 1)
- Slc13a4 (solute carrier family 13 (sodium/sulfate symporters), member 4)
- Pex5 (peroxisomal biogenesis factor 5)
- Rapgef2 (Rap guanine nucleotide exchange factor (GEF) 2)
- Colec11 (collectin sub-family member 11)
- Atp6v1b1 (ATPase, H+ transporting, lysosomal V1 subunit B1)
- Ptprf (protein tyrosine phosphatase receptor type F)
- Pdzd9 (PDZ domain containing 9)
- Sv2c (synaptic vesicle glycoprotein 2c)
- Met (met proto-oncogene, receptor tyrosine kinase)
- Celf5 (CUGBP, Elav-like family member 5)
- Ank1 (ankyrin 1, erythroid)
- Bfsp2 (beaded filament structural protein 2, phakinin)
- Hic1 (hypermethylated in cancer 1)
- Tstd1 (thiosulfate sulfurtransferase (rhodanese)-like domain containing 1)
- Ptprn2 (protein tyrosine phosphatase receptor type N polypeptide 2)
- Vsig1 (V-set and immunoglobulin domain containing 1)
- Iqch (IQ motif containing H)
- Dmgdh (dimethylglycine dehydrogenase precursor)
- Cyp2s1 (cytochrome P450, family 2, subfamily s, polypeptide 1)
- Sh3bgr (SH3-binding domain glutamic acid-rich protein)
- Fuom (fucose mutarotase)
- Nid2 (nidogen 2)
- Mia2 (MIA SH3 domain ER export factor 2)
- Batf (basic leucine zipper transcription factor, ATF-like)
- Prg4 (proteoglycan 4 (megakaryocyte stimulating factor, articular superficial zone protein))
- Pdlim5 (PDZ and LIM domain 5)
- Cpa2 (carboxypeptidase A2, pancreatic)
- Fpr-rs7 (formyl peptide receptor, related sequence 7)
- Pkd2l1 (polycystic kidney disease 2-like 1)
- Mfsd2b (MFSD2 lysolipid transporter B, sphingolipid)
- Apobec4 (apolipoprotein B mRNA editing enzyme catalytic polypeptide-like 4)
- Fgd5 (FYVE, RhoGEF and PH domain containing 5)
- Hes2 (hes family bHLH transcription factor 2)
- Atp6v0e2 (ATPase, H+ transporting, lysosomal V0 subunit E2)
- Slc28a2b (solute carrier family 28 member 2b)
- Rnf182 (ring finger protein 182)
- Mtmr11 (myotubularin related protein 11)
- Pcolce (procollagen C-endopeptidase enhancer protein)
- Dnah10 (dynein, axonemal, heavy chain 10)
- Gabrr3 (gamma-aminobutyric acid type A receptor subunit rho 3)
- Ccdc54 (coiled-coil domain containing 54)
- Sobp (sine oculis binding protein)
- Ltk (leukocyte tyrosine kinase)
- Crygn (crystallin, gamma N)
- Wnt11 (WNT family member 11)
- Angptl7 (angiopoietin-like 7)
- Cdh10 (cadherin 10)
- Zfp37 (zinc finger protein 37)
- Treml4 (triggering receptor expressed on myeloid cells-like 4)
- Kl (klotho)
- Hr (Hr, lysine demethylase and nuclear receptor corepressor)
- Atp6v1e2 (ATPase, H+ transporting, lysosomal V1 subunit E2)
- Ptpn13 (protein tyrosine phosphatase, non-receptor type 13)
- Nrap (nebulin-related anchoring protein)
- Cpz (carboxypeptidase Z)
- Drc3 (dynein regulatory complex subunit 3)
- Grin2d (glutamate receptor, ionotropic, NMDA2D (epsilon 4))
- Cabp4 (calcium binding protein 4)
- Kctd16 (potassium channel tetramerisation domain containing 16)
- Samd10 (sterile alpha motif domain containing 10)
- Clec2f (C-type lectin domain family 2, member f)
- Ccdc150 (coiled-coil domain containing 150)
- Cecr2 (CECR2, histone acetyl-lysine reader)
- Capg (capping actin protein, gelsolin like)
- Tex38 (testis expressed 38)
- Rab27a (RAB27A, member RAS oncogene family)
- Dao (D-amino acid oxidase)
- Clec2l (C-type lectin domain family 2, member L)
- Pde6b (phosphodiesterase 6B, cGMP, rod receptor, beta polypeptide)
- Mansc4 (MANSC domain containing 4)
- Rhcg (Rh family C glycoprotein)
- Gria1 (glutamate receptor, ionotropic, AMPA1 (alpha 1))
- Tenm2 (teneurin transmembrane protein 2)
- Sh2d2a (SH2 domain containing 2A)
- Marchf10 (membrane associated ring-CH-type finger 10)
- Mesp1 (mesoderm posterior 1)
- Ascl2 (achaete-scute family bHLH transcription factor 2)

Study: GSE54443
